Gene list: Esmolol (hydrochloride)_NCI-H596
Species: Homo sapiens
Database: Harmonizome dataset Tahoe Therapeutics Tahoe 100M Perturbation Atlas
Description: Esmolol (hydrochloride) perturbation in NCI-H596 cell line (Tahoe Therapeutics)
Set type: drug perturbation
Association: gene-drug perturbation associations by differential expression of gene following drug perturbation
Measurement: gene expression by RNA-seq

Increased expression (61):
RIOK3, RPL23, ACTG1, EXT1, RPS3, MT2A, RPS23, EEF2, MAML2, BNIP3, PSD3, ZFAND3, EIF1, PTK2, LIMCH1, ZNF292, PABPC1, NKD1, ITSN1, MSI2, RPLP1, IGF2, EPS8, ADM, ENO1,
HSP90AA1, CD55, HSP90B1, RBM39, FAM13A, PDE10A, HSP90AB1, SPAG9, TRA2A, SRGAP1, CALR, RPS6, SRPK2, NBEAL1, TCF12, VCL, PLEKHA5, NDRG1, FNDC3B, YWHAG, MARCHF7, FNDC3A, PARD3, PDLIM5, DSCAM,
DOCK5, ITGA2, PTMA, SLTM, FTH1, APP, AOPEP, ZBTB20, TPT1, AKAP13, ZC3HAV1

Decreased expression (80):
- VIM (vimentin)
- AKAP12 (A-kinase anchoring protein 12)
- GAPDH (glyceraldehyde-3-phosphate dehydrogenase)
- PDE4D (phosphodiesterase 4D)
- SERPINE1 (serpin family E member 1)
- HMGA2 (high mobility group AT-hook 2)
- TXNRD1 (thioredoxin reductase 1)
- PKM (pyruvate kinase M1/2)
- TMSB10 (thymosin beta 10)
- MAP4 (microtubule associated protein 4)
- AHNAK (AHNAK nucleoprotein)
- SETD5 (SET domain containing 5)
- NF1 (neurofibromin 1)
- B2M (beta-2-microglobulin)
- STC1 (stanniocalcin 1)
- BRIP1 (BRCA1 interacting DNA helicase 1)
- PLOD2 (procollagen-lysine,2-oxoglutarate 5-dioxygenase 2)
- FN1 (fibronectin 1)
- GRB10 (growth factor receptor bound protein 10)
- HSPA5 (heat shock protein family A (Hsp70) member 5)
- HNRNPU (heterogeneous nuclear ribonucleoprotein U)
- ANKRD11 (ankyrin repeat domain 11)
- DCBLD2 (discoidin, CUB and LCCL domain containing 2)
- LDHA (lactate dehydrogenase A)
- EGFR (epidermal growth factor receptor)
- RIGI (RNA sensor RIG-I)
- RPL11 (ribosomal protein L11)
- AGAP1 (ArfGAP with GTPase domain, ankyrin repeat and PH domain 1)
- IGFBP3 (insulin like growth factor binding protein 3)
- TAS2R14 (taste 2 receptor member 14)
- PRELID2 (PRELI domain containing 2)
- NAP1L1 (nucleosome assembly protein 1 like 1)
- CDH13 (cadherin 13)
- GBE1 (1,4-alpha-glucan branching enzyme 1)
- ELOVL5 (ELOVL fatty acid elongase 5)
- MYO1E (myosin IE)
- ALCAM (activated leukocyte cell adhesion molecule)
- P4HA1 (prolyl 4-hydroxylase subunit alpha 1)
- PDE3A (phosphodiesterase 3A)
- SPTBN1 (spectrin beta, non-erythrocytic 1)
- MAP1B (microtubule associated protein 1B)
- DOCK4 (dedicator of cytokinesis 4)
- OSMR (oncostatin M receptor)
- FLNB (filamin B)
- KDM2A (lysine demethylase 2A)
- PCCA (propionyl-CoA carboxylase subunit alpha)
- PGK1 (phosphoglycerate kinase 1)
- ANXA2 (annexin A2)
- ASPH (aspartate beta-hydroxylase)
- TAX1BP1 (Tax1 binding protein 1)
- KANSL1 (KAT8 regulatory NSL complex subunit 1)
- MDM2 (MDM2 proto-oncogene)
- NUFIP2 (nuclear FMR1 interacting protein 2)
- ERO1A (endoplasmic reticulum oxidoreductase 1 alpha)
- CCNI (cyclin I)
- TAF15 (TATA-box binding protein associated factor 15)
- ESYT2 (extended synaptotagmin 2)
- MAP4K4 (mitogen-activated protein kinase kinase kinase kinase 4)
- RPS8 (ribosomal protein S8)
- LRRFIP1 (LRR binding FLII interacting protein 1)
- SLC2A13 (solute carrier family 2 member 13)
- PRRC2C (proline rich coiled-coil 2C)
- SMYD3 (SET and MYND domain containing 3)
- RORA (RAR related orphan receptor A)
- SMAD3 (SMAD family member 3)
- BBX (BBX high mobility group box domain containing)
- THSD4 (thrombospondin type 1 domain containing 4)
- CTIF (cap binding complex dependent translation initiation factor)
- KMT2C (lysine methyltransferase 2C)
- LPP (LIM domain containing preferred translocation partner in lipoma)
- JMJD1C (jumonji domain containing 1C)
- TRIO (trio Rho guanine nucleotide exchange factor)
- HERC4 (HECT and RLD domain containing E3 ubiquitin protein ligase 4)
- GMDS (GDP-mannose 4,6-dehydratase)
- PLCB1 (phospholipase C beta 1)
- HNRNPA2B1 (heterogeneous nuclear ribonucleoprotein A2/B1)
- RAP1B (RAP1B, member of RAS oncogene family)
- HNRNPD (heterogeneous nuclear ribonucleoprotein D)
- SAMD4A (sterile alpha motif domain containing 4A)
- NAMPT (nicotinamide phosphoribosyltransferase)
